KIT knockdown 96h HEPG2
Homo sapiens, Enrichr library L1000 Kinase and GPCR Perturbations

Set type: genes differentially expressed after knockdown, knockout, mutation or overexpression of the named gene
Resource: https://clue.io/

Up-regulated or higher (300):
AQR, DPH5, IFNA4, TM2D1, EPS15L1, TIMM8A, RBM48, RPS3, HYDIN, CDK20, NDUFA2, TTTY2, LOC100128640, RNF2, LOC100294145, SUGP1, OR12D2, ANKMY1, LPAL2, ARL15, ALDH7A1, BBS9, MAN1A2, TMOD2, KRT38,
ZBTB3, PTCH2, PAK1, CDH13, GPATCH8, ZNF362, CCDC30, MINAR1, OR1F2P, URB1, NR2E3, ERAP1, BEST1, EPHA5, IQCK, ADGRB3, B9D1, SUPT7L, IKZF2, MRPS18C, TRMT13, APBB3, SCN11A, LOC100507164, DNAJC28,
ZNF334, NENF, ARHGAP33, UCP3, IFNA16, RPS29, CFAP410, GPATCH2L, HIKESHI, PHAF1, H2AC15, DOC2A, NHLRC2, ZKSCAN5, VPS53, FAM224A, CBFA2T2, PTK2B, GPATCH4, MRNIP, PIGV, RPL37, HSF2BP, TRPC3, KDM4C,
TAPBP, RPL41, IFT74, NFKB2, RNASE1, PHKA2, GSTCD, AKAP5, RPS18, IFT25, MAPKAPK5-AS1, KIF13A, FGF12, SPIDR, TLX1, SRSF11, MAGEB4, C3orf36, TEX11, COX6C, DIAPH2-AS1, RPLP2, GNAT2, LRRC41, DHRS12,
CERS4, NOL10, SCAND2P, SCN2B, SPAM1, YIPF4, ATXN3, CHRNA10, LINC03124, USP49, GOLGA6A, RRAGB, UBR2, VPS13B, ITGAM, ADAM20, FAM86C1P, ANGEL2, MED14, RPS4X, PKNOX2, PRDM9, LOC100130741, BRSK2, PDK2,
KATNIP, SOX2, OR1F1, MYF5, ZNF208, MAGEB3, SZT2, RPS3A, HUWE1, XRCC1, MCOLN3, FLRT1, LOC145678, CHAC1, TRIM62, LOC730227, RPS10, P2RX2, ANKRD26, HOXA6, NR2C1, GPD2, RPL32, EFCAB6, ZNF211,
MAMLD1, LZTS1, ALX3, LRRC37BP1, AP4S1, CFAP74, PIK3C2G, SYN2, ZNF79, CEP41, RPL18, OR2B2, TSC2, RPS24, CNTLN, TFDP3, RBFA, ZNF839, FOXD2, DNAH3, GLI1, DKFZP434C153, CEP152, SCNN1G, ZNF337,
TPT1, SCAPER, NDUFB7, RHO, PIK3R4, PDHA1, MYCNOS, LOC100506162, SPTBN5, DYM, TNR, NOX3, TPT1P8, HDGFL3, TBX6, MYOG, ZMYM1, SPIN2A, LOC51145, NEURL1, ATG14, GBF1, ASMTL-AS1, PRKAR1B, L3MBTL1,
KCNG1, CDKL2, FAN1, LOC647070, TNNI3K, ATP6V0A2, CEP162, IL3, CHRNA6, IBA57, ZNF257, LINC00474, NPIPB3, GABRA3, ZBTB44, ARMCX4, RPH3A, DHX16, APBB2, GEMIN8, TRAV8-3, EEF1A1, XPNPEP1, IFNA6, FKBP4,
SLC14A2, FAM149B1, GON4L, NF1, NEUROD6, SLC24A1, CPLANE1, HCG4, WDR5B, RUNX2, MTRF1, GUCY2D, SCRN3, CSF1, EPOR, RACK1, LRIG2, TRIP11, ZNF492, THNSL1, ZNF550, SH2B1, LRRN2, IDH3G, SMIM7,
HEXA-AS1, EIF4G3, LOC100131510, ZFTRAF1, ANKRD34C, SARS1, IGH, TMEM212, RAD52, RPL23A, ANKRD13C-DT, ZNF224, OR52A1, RPL9, TNKS, SLC4A5, SIRT5, LINC01963, NEK1, KDM8, BCL2, HRH4, RFX3, LOC100505960, C8orf44,
NOL12, KAT2A, PPP1R3A, RPS14, PRKN, TEX41, DOCK3, FAM182B, HOXD3, SLC66A3, ZNF277, MCF2, SH2D3C, RPS6, PHF24, MARCHF2, HTR1A, EEF1G, MYO3A, RPL3, FLT1, RRN3P1, RPL17, ZBTB22, CAMK2B

Down-regulated or lower (300):
AANAT, ADAM18, ADAM29, ADAMTS13, ADAMTS7, ADRA1A, ADRA1B, AFF3, AGO1, AGPAT3, ANGPT4, ANKZF1, APEX2, ARFRP1, ARHGAP1, ARHGAP11A, ARHGEF12, ARR3, ATOSB, AVPR2, B4GALT2, BCORL1, BICDL1, BMP10, BUB1,
CACFD1, CACNG5, CAPN11, CASR, CCDC85B, CCDC9, CCNP, CCT5, CCT8, CCZ1, CDKN2A-AS1, CDON, CDX4, CEBPB, CHPF, CHRNA2, CHRNA4, CIITA, CLCN6, CLDN9, COASY, COL19A1, CRHR2, CRYAA, CRYBA4,
CRYGB, CRYGC, CSNK1G2, CYLC1, CYP2A7P1, DAO, DBNDD1, DDX31, DGKQ, DHODH, DNAJC8, DPYSL2, DPYSL4, DRC4, DUS2, DUSP3, E2F1, EEF1AKMT2, EHMT1, ELK1, ELOA2, ENTPD2, EXTL3, FAM120A, FAM120C,
FKBP8, FLOT2, FOXP3, FRMD1, FRMD8, FSHR, FSTL4, FZR1, GALR3, GDF15, GIPR, GJA9, GMEB2, GPR132, GPR137, GRIK3, GRTP1, GUCA1B, H2AX, H2BC11, H2BC15, H4C6, HDGF, HLA-DOA, HLA-DRB6,
HNF1A, HNF4A, HOXB8, HOXC5, HSPD1, HTR6, HTR7P1, ICMT, IDH1, IKZF1, IL12RB1, IL6R, INSRR, IP6K1, IPO8, IRGC, JADE2, JAK3, JMJD6, KCNC4, KCNH6, KCTD2, KIR2DL1, KLHL11, KLHL22,
KPLCE, KRT18, KRT23, KRT3, KRT33A, KRT33B, KRT35, KRTAP5-9, LGALS1, LIMK1, LMO1, LOC440792, LOC729164, LOXL3, LRRC3, LYL1, LYPLA2P1, MAFK, MAPK11, MAPK14, MAPK4, MAPKAPK2, MATN1, MBD3, MIR622,
MKRN3, MKRN7P, MLLT1, MLXIP, MMP20, MRM1, MRTFA, MTERF4, MTHFR, MTMR8, MTNAP1, MYH15, NADK, NCKIPSD, NCLN, NDUFA13, NDUFAF5, NECTIN1, NF2, NGB, NIPA2, NLE1, NOVA2, NPFFR1, NR2C2,
NTSR1, NUP133, ONECUT2, OPRL1, OR11A1, OR2F2, OR2S2, OR7A17, OSBPL10, OXT, P2RX3, PAK4, PAPOLB, PAX7, PBRM1, PCDHA3, PCDHGA1, PCDHGA11, PCYT1B, PDLIM4, PDPK1, PDZD7, PFKFB4, PFN1, PLOD3,
POLDIP3, POLG, POLR1F, POLR2H, POU2F2, POU3F4, PPARA, PRKAR2A, PRSS53, PSG1, PSMB5, PSMD2, PSMD7, PSPN, PTBP1, PTPN21, PURG, PUS7L, RCC1L, RPS6KA4, RS1, RTEL1, SBNO2, SCRT1, SEC14L4,
SEMA6B, SETD2, SH3GL1, SHH, SHMT1, SHOX2, SHPK, SLC16A8, SLC19A1, SLC25A10, SLC25A22, SLC25A42, SLC26A1, SLC2A4, SLC34A1, SLC35C1, SLC5A2, SLC7A5, SMARCD1, SMG7-AS1, SNTB2, SNTG2, SNX29P2, SP3P, SPATA6L,
SPON2, SRC, SS18L2, SSTR1, SSTR5, SSX5, STK11, STMN1, SYNJ2, TBX4, TCF3, TGFBI, THAP3, TLCD3A, TLX2, TNXB, TONSL, TOP3A, TOP3B, TREH, TRIM3, TRMT61A, TRPM3, TSSK1B, TTLL12,
TUBA1A, TUFM, TXNRD2, UBE2D4, USP2, USP22, VAMP5, WDR82, WRAP73, WWP2, XYLB, YY1, ZBTB40, ZBTB7A, ZCCHC14, ZFP37, ZNF205-AS1, ZNF280A, ZNF335, ZNF358, ZNF408, ZNF592, ZNF672, ZNF821, ZPR1P1
